# CSNK1A1L knockdown 96h A375

Organism: Homo sapiens
Source: Enrichr library L1000 Kinase and GPCR Perturbations
Set type: genes differentially expressed after knockdown, knockout, mutation or overexpression of the named gene
Resource: https://clue.io/

Up-regulated or higher (300):
ABCA6, ABL2, ACTL7A, ADAM10, ADAM22, ADARB2, ADCY9, ADRB3, AGFG2, AKAP8L, AMACR, ANGEL2, ANKZF1, AP4E1, ARRB1, ASIC2, ASIC3, ATP1B4, ATP5F1B, ATP5F1E, ATP9B, BAG1, BAP1, BLVRA, C8G,
CADM3, CAMK1, CAMSAP1, CCDC22, CCDC57, CCT8L2, CDH22, CDH8, CDK5R1, CDKL1, CEACAM4, CEP104, CFAP46, CFAP69, CFAP70, CHD4, CHRD, CHUK, CIAO3, CLDN1, CLEC4A, CNTNAP3B, COLGALT2, CREB3L1, CREBBP,
CRTAM, CRTC3, CSNK1G3, CTAGE1, CTIF, CTTN, CYB5R1, DBF4B, DBT, DCAF1, DCAF13, DCAF15, DDX3Y, DENND2D, DKK2, DLGAP1, DNAI1, DOCK3, DPY19L1P1, DTNA, DUS2, DUSP4, DUT, EDC3, EFCAB14,
EIF2B2, EIF2S1, EIF4A3, ERBB4, EWSR1, EZH1, FAM120C, FAM174B, FAM50B, FAM76A, FARS2, FASTKD4, FAXDC2, FBXL8, FGF22, FOXD3, FOXN2, FUBP1, FUZ, G6PC2, GAPVD1, GART, GAS8-AS1, GEMIN7, GFM1,
GNAT2, GNAT3, GRID2, GRIN2A, GTF2A1, H1-5, H2AC15, H3-3B, H3-4, H4C7, HEMK1, HERC4, HES2, HIF1AN, HMBOX1, HOXA11, HOXA3, HOXD9, HS3ST3B1, HSPA8, IFT27, IGF2R, IGFALS, IL15, IL1A,
IL1R2, INO80B, IVD, JRK, KCTD20, KDSR, KIAA0087, KLHL29, KRT31, KRT33B, LANCL2, LASP1, LCMT2, LCP2, LIAS, LILRA2, LIPA, LOC100506571, LOC441204, LOC646934, LRP2BP, LRTM1, LYSET, LZTR1, LZTS3,
MANEA, MAP2K5, MAPK3, MAPKAPK5-AS1, MCC, MCF2L, MCPH1, MECP2, MGAT2, MLNR, MORC2, MOSPD1, MRPL46, MSH4, MXD3, MYH3, MYL12B, MYL5, MYO5A, NDUFAF1, NECAB3, NFATC1, NLGN4Y, NOC4L, NOL10,
NOP14, NSUN5, NSUN7, OGFOD2, OGT, OR7C1, OR7C2, OSGEP, OXLD1, PAAF1, PAFAH1B2, PAOX, PARP6, PASK, PFDN6, PGK2, PHTF2, PI15, PIERCE1, PLA2G10, PLA2G6, PLCB3, PML, POLH, POU4F2,
POU6F1, PPIA, PPP4R4, PQBP1, PRAF2, PROP1, PRPF19, PSMD9, PTCD1, PTCD2, PTGS2, PUS1, RAB40A, RAD52, RAMP3, RANBP17, RAP1GAP, RBMXL2, REPS2, RETREG1, RFC5, RGS12, RGS17, RIOK2, RNF40,
RPL10L, RPL32, RPL34, RPL35A, RPL39, RPL6, RPLP2, RPS2, RPS27, RPS3A, RPS6KA2, RRP12, RXRB, SACK1E, SAP30L-AS1, SARDH, SCAND2P, SCARB1, SDHAF1, SEPTIN11, SGCA, SH2D3C, SIAH1, SIK2, SIVA1,
SIX6, SKIC8, SLC18A3, SLC6A6, SMIM2, SMUG1, SNRNP200, SNX29P2, SPATS2L, SPG11, SPIDR, SSX5, SYNRG, TARBP1, TBL1Y, TBX2, TDRD7, TEX264, TGIF1, TIPRL, TMEM161A, TMEM63A, TMEM94, TRIM25, UBA52,
UBE2L3, URB1, USP34, UTY, VIPR2, WDTC1, WIF1, WRNIP1, WSCD2, WWOX, YIF1A, YLPM1, YPEL1, ZDHHC14, ZFY, ZKSCAN8, ZMYM6, ZNF174, ZNF263, ZNF276, ZNF280B, ZNF343, ZNF460, ZNF669, ZNF783

Down-regulated or lower (300):
ABCB4 ABCC1 ABCG4 ACADVL ACKR2 ADM2 AHCYL1 ALDOAP2 ANGPT1 ANKS1B ANTXR1 APOBEC3F APOL6 ARF3 ARHGAP17 ARHGAP33 ARHGDIB ARHGEF15 ARHGEF40 ARPC5L ARPP21 ARR3 ARSL ATAD2 ATAD2B
ATG4A ATP2B4 ATP5MG ATP6V0A4 ATXN8OS BNIP1 BPNT2 C9ORF38 CALY CAMKV CASKIN2 CASP7 CAT CBLC CCL27 CCND3 CD5 CDC25A CDC37L1 CDC50A CDX4 CFH CFHR2 CFL1 CHMP1A
CIDEC CKAP4 CLTA CLUL1 CNIH1 CNOT2 COA7 COL4A1 COL4A3 CPNE3 CREG1 CSF1 CTDNEP1 CTRC CTSZ CYP27A1 DCLK2 DCLRE1B DDX3X DEDD DHX15 DLX6 DMPK DMTN DNA2
DNM1 DSTNP2 DTNB EGFL7 EMC3 EPCAM ERC2-IT1 ERP44 ESR1 ETV3 FAM110D FAM131B FASTKD2 FBXL2 FBXO7 FCAR FGD6 FGF17 FGF23 FMO6P FNTA FOXRED2 FZD5 FZR1 GABARAPL2
GABRB3 GFER GFRA3 GJB4 GLRA1 GMEB2 GML GNAS GPR161 GPR3 GPR68 GRIK1 GRIN1 GRM1 GRWD1 GTF2B HABP4 HAND1 HCG26 HCG9 HDAC7 HEYL HIVEP3 HNF4A HTR3B
HUS1 IBA57 ID2B IL18RAP IL2RA ISYNA1 KANK3 KAT2B KCNJ13 KCNN1 KCNQ4 KCTD2 KHDRBS1 KHDRBS2 KIF11 KIF1C KIR3DX1 KRT37 LAG3 LGALSL LILRB1 LILRB2 LIMK1 LIPG LOC100129648
LOC100294145 LOC729799 LRP10 MAL MAP3K10 MAP3K11 MAP3K9 MAPRE3 MAS1 MDFI MIIP MKRN3 MMP17 MMRN1 MOB4 MRPS27 MSI1 MVK MYCT1 MYOC NAA35 NACAD NCBP3 NDEL1 NDFIP1
NDUFA6 NFATC4 NHERF4 NIN NKX6-1 NR0B2 NTN3 NUDT15 NUP98 OBSCN OR1A1 OR1D2 OR52A1 OTOR P2RY10 PAK1 PAPPA PATJ PCNA PDCD6IP PDE1B PDE5A PDX1 PFN1 PHLPP2
PIGC PIK3C2G PLCB1 PLOD3 POLR3F PRDM9 PREX2 PRP4K PRPF38B PRRG3 PRSS21 PRSS53 PTGDR2 PUF60 RAB2A RAB35 RAD51AP1 RAP1B RAPGEF1 RBM39 RBPJL REPS1 RHO RIMS1 RINT1
RND1 RNF24 RPA2 RPS10 RPS6 RUSF1 S100A13 SAA3P SAP18 SCARB2 SEL1L SERPINB9 SGK2 SH2B1 SIM1 SIX5 SLC13A4 SLC14A2 SLC15A1 SLC22A14 SLC25A30 SLC25A42 SLC28A3 SLC35A1 SLC35F2
SLC43A1 SLC52A2 SLC8A1 SMAD4 SMAD9 SMG5 SMO SNAP25 SNRNP40 SNTB2 SNX3 SPATA2 SRR ST3GAL2 STX11 SYK SZRD1 TAF2 TAS2R13 TBK1 TBXAS1 THRA TIMM8B TK1 TLR8
TM9SF1 TMCO1 TMEM50A TNFRSF12A TNFRSF21 TRAPPC14 TREH TSC22D2 TSC22D4 TTC39A TTLL4 UBE2L6 UCKL1 UPK2 USP10 VAPB VSIG4 YARS2 YIPF3 ZFP37 ZFPL1 ZNF250 ZNF410 ZNF623 ZNF639
